Coexpressed Gene Module M8A From Cerebral Cortex PMID18849986
Mus musculus, Enrichr library HDSigDB Mouse 2021

Study: PMID:18849986
Set type: gene signatures collected for Huntington's disease research
Resource: https://www.hdinhd.org/

Genes (27):
- Dzip1 (DAZ interacting protein 1)
- Fnbp1l (formin binding protein 1-like)
- Adgrl3 (adhesion G protein-coupled receptor L3)
- Ankle2 (ankyrin repeat and LEM domain containing 2)
- Npy1r (neuropeptide Y receptor Y1)
- Ripor2 (RHO family interacting cell polarization regulator 2)
- Adgrb3 (adhesion G protein-coupled receptor B3)
- Plk2 (polo like kinase 2)
- Slc26a4 (solute carrier family 26, member 4)
- Pkia (protein kinase inhibitor, alpha)
- Grm1 (glutamate receptor, metabotropic 1)
- Nek2 (NIMA (never in mitosis gene a)-related expressed kinase 2)
- Adamts3 (ADAM metallopeptidase with thrombospondin type 1 motif 3)
- Npas2 (neuronal PAS domain protein 2)
- Epha3 (Eph receptor A3)
- Gulp1 (GULP, engulfment adaptor PTB domain containing 1)
- Ak2 (adenylate kinase 2)
- Nudt4 (nudix hydrolase 4)
- Plppr4 (phospholipid phosphatase related 4)
- Grm7 (glutamate receptor, metabotropic 7)
- Gnptab (N-acetylglucosamine-1-phosphate transferase, alpha and beta subunits)
- Avl9 (AVL9 cell migration associated)
- Septin11 (septin 11)
- Wsb2 (WD repeat and SOCS box-containing 2)
- Twist1 (twist basic helix-loop-helix transcription factor 1)
- Grm5 (glutamate receptor, metabotropic 5)
- Atp2b1 (ATPase, Ca++ transporting, plasma membrane 1)
